Saquinavir_HS-578T
Homo sapiens, Harmonizome dataset Tahoe Therapeutics Tahoe 100M Perturbation Atlas

Saquinavir perturbation in HS-578T cell line (Tahoe Therapeutics)

Set type: drug perturbation
Association: gene-drug perturbation associations by differential expression of gene following drug perturbation
Measurement: gene expression by RNA-seq

Increased expression (100):
- MT2A (metallothionein 2A)
- PABPC1 (poly(A) binding protein cytoplasmic 1)
- SOD2 (superoxide dismutase 2)
- HSPA5 (heat shock protein family A (Hsp70) member 5)
- HSP90B1 (heat shock protein 90 beta family member 1)
- CXCL8 (C-X-C motif chemokine ligand 8)
- FNDC3B (fibronectin type III domain containing 3B)
- BNIP3L (BCL2 interacting protein 3 like)
- SPOCK1 (SPARC (osteonectin), cwcv and kazal like domains proteoglycan 1)
- TRIO (trio Rho guanine nucleotide exchange factor)
- LDHA (lactate dehydrogenase A)
- NKAIN3 (sodium/potassium transporting ATPase interacting 3)
- FMNL2 (formin like 2)
- ZSWIM6 (zinc finger SWIM-type containing 6)
- HIVEP2 (HIVEP zinc finger 2)
- UBR5 (ubiquitin protein ligase E3 component n-recognin 5)
- ALCAM (activated leukocyte cell adhesion molecule)
- HSP90AB1 (heat shock protein 90 alpha family class B member 1)
- UBC (ubiquitin C)
- ZFAND3 (zinc finger AN1-type containing 3)
- CAMTA1 (calmodulin binding transcription activator 1)
- BBX (BBX high mobility group box domain containing)
- B2M (beta-2-microglobulin)
- KCNMA1 (potassium calcium-activated channel subfamily M alpha 1)
- SPAG9 (sperm associated antigen 9)
- MRTFA (myocardin related transcription factor A)
- MBNL1 (muscleblind like splicing regulator 1)
- CD44 (CD44 molecule (IN blood group))
- SLC4A7 (solute carrier family 4 member 7)
- HMGA2 (high mobility group AT-hook 2)
- LPP (LIM domain containing preferred translocation partner in lipoma)
- EXT1 (exostosin glycosyltransferase 1)
- HDAC9 (histone deacetylase 9)
- SERPINE1 (serpin family E member 1)
- ELL2 (elongation factor for RNA polymerase II 2)
- NAV2 (neuron navigator 2)
- SQSTM1 (sequestosome 1)
- ADAM17 (ADAM metallopeptidase domain 17)
- EDIL3 (EGF like and discoidin domains 3)
- TRAM1 (translocation associated membrane protein 1)
- GNAI3 (G protein subunit alpha i3)
- CADM1 (cell adhesion molecule 1)
- AKAP9 (A-kinase anchoring protein 9)
- STAT1 (signal transducer and activator of transcription 1)
- IGFBP7 (insulin like growth factor binding protein 7)
- ZCCHC7 (zinc finger CCHC-type containing 7)
- KMT2E (lysine methyltransferase 2E (inactive))
- NAP1L1 (nucleosome assembly protein 1 like 1)
- TNKS (tankyrase)
- HIP1 (huntingtin interacting protein 1)
- COG5 (component of oligomeric golgi complex 5)
- ENO1 (enolase 1)
- DPYSL2 (dihydropyrimidinase like 2)
- EIF1 (eukaryotic translation initiation factor 1)
- COPA (coat protein complex I subunit alpha)
- MLF1 (myeloid leukemia factor 1)
- SEC22A (SEC22 homolog A, vesicle trafficking protein)
- SP100 (SP100 nuclear body protein)
- MMAB (metabolism of cobalamin associated B)
- TRA2A (transformer 2 alpha homolog)
- ZBTB20 (zinc finger and BTB domain containing 20)
- ESYT2 (extended synaptotagmin 2)
- RASA2 (RAS p21 protein activator 2)
- TRAM2 (translocation associated membrane protein 2)
- CTNNA1 (catenin alpha 1)
- FAM107B (family with sequence similarity 107 member B)
- EIF4G2 (eukaryotic translation initiation factor 4 gamma 2)
- RERE (arginine-glutamic acid dipeptide repeats)
- WWTR1 (WW domain containing transcription regulator 1)
- ZNF292 (zinc finger protein 292)
- RABGEF1 (RAB guanine nucleotide exchange factor 1)
- GSK3B (glycogen synthase kinase 3 beta)
- JMJD1C (jumonji domain containing 1C)
- OGA (O-GlcNAcase)
- RND3 (Rho family GTPase 3)
- NFAT5 (nuclear factor of activated T cells 5)
- PICALM (phosphatidylinositol binding clathrin assembly protein)
- JUN (Jun proto-oncogene, AP-1 transcription factor subunit)
- AKT3 (AKT serine/threonine kinase 3)
- RPL7 (ribosomal protein L7)
- ARIH1 (ariadne RBR E3 ubiquitin protein ligase 1)
- RPL30 (ribosomal protein L30)
- INHBA (inhibin subunit beta A)
- PPP3CC (protein phosphatase 3 catalytic subunit gamma)
- SEC31A (SEC31 homolog A, COPII component)
- RBMS3 (RNA binding motif single stranded interacting protein 3)
- SQLE (squalene epoxidase)
- PLEKHA4 (pleckstrin homology domain containing A4)
- NKTR (natural killer cell triggering receptor)
- RACK1 (receptor for activated C kinase 1)
- PJA2 (praja ring finger ubiquitin ligase 2)
- PDIA6 (protein disulfide isomerase family A member 6)
- PPP2R2A (protein phosphatase 2 regulatory subunit Balpha)
- HERPUD1 (homocysteine inducible ER protein with ubiquitin like domain 1)
- TTC17 (tetratricopeptide repeat domain 17)
- HYCC1 (hyccin PI4KA lipid kinase complex subunit 1)
- PEAK1 (pseudopodium enriched atypical kinase 1)
- NPM1 (nucleophosmin 1)
- QKI (QKI, KH domain containing RNA binding)
- DLG1 (discs large MAGUK scaffold protein 1)

Decreased expression (100):
- IGFBP3 (insulin like growth factor binding protein 3)
- COL1A1 (collagen type I alpha 1 chain)
- FN1 (fibronectin 1)
- COL1A2 (collagen type I alpha 2 chain)
- TIMP3 (TIMP metallopeptidase inhibitor 3)
- COL6A3 (collagen type VI alpha 3 chain)
- COL5A1 (collagen type V alpha 1 chain)
- ADAMTS6 (ADAM metallopeptidase with thrombospondin type 1 motif 6)
- LOXL2 (lysyl oxidase like 2)
- IER3 (immediate early response 3)
- RRBP1 (ribosome binding protein 1)
- CDH13 (cadherin 13)
- TMSB10 (thymosin beta 10)
- F3 (coagulation factor III, tissue factor)
- TGFBI (transforming growth factor beta induced)
- LOX (lysyl oxidase)
- COL6A2 (collagen type VI alpha 2 chain)
- TPM4 (tropomyosin 4)
- CALD1 (caldesmon 1)
- NDRG1 (N-myc downstream regulated 1)
- COL7A1 (collagen type VII alpha 1 chain)
- TRPS1 (transcriptional repressor GATA binding 1)
- DPYD (dihydropyrimidine dehydrogenase)
- SEMA5A (semaphorin 5A)
- VCAN (versican)
- ZMYND8 (zinc finger MYND-type containing 8)
- P4HA2 (prolyl 4-hydroxylase subunit alpha 2)
- SLC24A3 (solute carrier family 24 member 3)
- PSD3 (pleckstrin and Sec7 domain containing 3)
- CAVIN1 (caveolae associated protein 1)
- FBN1 (fibrillin 1)
- ADAM12 (ADAM metallopeptidase domain 12)
- ABCA1 (ATP binding cassette subfamily A member 1)
- FRMD4A (FERM domain containing 4A)
- GNAS (GNAS complex locus)
- ITPR1 (inositol 1,4,5-trisphosphate receptor type 1)
- VIM (vimentin)
- BNC2 (basonuclin zinc finger protein 2)
- PDE10A (phosphodiesterase 10A)
- ITGA5 (integrin subunit alpha 5)
- GARS1 (glycyl-tRNA synthetase 1)
- DCBLD2 (discoidin, CUB and LCCL domain containing 2)
- ZFHX3 (zinc finger homeobox 3)
- TPM2 (tropomyosin 2)
- CLMP (CXADR like cell adhesion molecule)
- ACTG1 (actin gamma 1)
- ASPH (aspartate beta-hydroxylase)
- SCD (stearoyl-CoA desaturase)
- ENO2 (enolase 2)
- LTBP1 (latent transforming growth factor beta binding protein 1)
- LMAN1 (lectin, mannose binding 1)
- COL6A1 (collagen type VI alpha 1 chain)
- NRP1 (neuropilin 1)
- LAMB3 (laminin subunit beta 3)
- FTH1 (ferritin heavy chain 1)
- HLA-B (major histocompatibility complex, class I, B)
- KPNB1 (karyopherin subunit beta 1)
- PRRX1 (paired related homeobox 1)
- PLEC (plectin)
- GAPDH (glyceraldehyde-3-phosphate dehydrogenase)
- ABI3BP (ABI family member 3 binding protein)
- RPS21 (ribosomal protein S21)
- SMC4 (structural maintenance of chromosomes 4)
- VEPH1 (ventricular zone expressed PH domain containing 1)
- ERGIC1 (endoplasmic reticulum-golgi intermediate compartment 1)
- SH3KBP1 (SH3 domain containing kinase binding protein 1)
- KLF6 (KLF transcription factor 6)
- GLIS3 (GLIS family zinc finger 3)
- PXDN (peroxidasin)
- OSMR (oncostatin M receptor)
- RNF168 (ring finger protein 168)
- MMP14 (matrix metallopeptidase 14)
- HS3ST3A1 (heparan sulfate-glucosamine 3-sulfotransferase 3A1)
- RPL35A (ribosomal protein L35a)
- MAML2 (mastermind like transcriptional coactivator 2)
- DEK (DEK proto-oncogene)
- APOLD1 (apolipoprotein L domain containing 1)
- SULF1 (sulfatase 1)
- STC2 (stanniocalcin 2)
- RPL38 (ribosomal protein L38)
- SORBS2 (sorbin and SH3 domain containing 2)
- COL4A2 (collagen type IV alpha 2 chain)
- ANKH (ANKH inorganic pyrophosphate transport regulator)
- APCDD1L (APC down-regulated 1 like)
- CD99 (CD99 molecule (Xg blood group))
- THY1 (Thy-1 cell surface antigen)
- FKBP10 (FKBP prolyl isomerase 10)
- TUBB6 (tubulin beta 6 class V)
- CENPF (centromere protein F)
- RNF213 (ring finger protein 213)
- DST (dystonin)
- DRAP1 (DR1 associated protein 1)
- SRGAP1 (SLIT-ROBO Rho GTPase activating protein 1)
- PLCB1 (phospholipase C beta 1)
- KLF7 (KLF transcription factor 7)
- CCDC91 (coiled-coil domain containing 91)
- NALF1 (NALCN channel auxiliary factor 1)
- MYH9 (myosin heavy chain 9)
- IGFBP5 (insulin like growth factor binding protein 5)
- ADAMTS12 (ADAM metallopeptidase with thrombospondin type 1 motif 12)
